ULK3 knockdown 96h HCC515
Homo sapiens, Enrichr library L1000 Kinase and GPCR Perturbations

Set type: genes differentially expressed after knockdown, knockout, mutation or overexpression of the named gene
Resource: https://clue.io/

Up-regulated or higher (300):
REEP4, RBMS3, GATD3, TRADD, BST2, MAN1A2, HOXD9, PEX10, HNF1A, CTLA4, DNAAF1, EBP, MTMR3, NPY6RP, RPL9, MEF2A, ZPR1P1, ASNS, HIBCH, HNRNPM, PNN, RPL24, CALM2, BIRC5, HSP90AA1,
TASOR2, GDF10, ZC3H7A, AIMP1, WDR83OS, CDKL2, LRRC36, RPL41, PODXL2, MLNR, KIF3C, MKRN3, RPL3, GSPT1, MMP7, SRPRB, DLGAP1, CENPE, H1-1, PGM3, ACLY, BOLA1, ANKRD6, RAPGEFL1, MAP3K5,
RPS14, ARFGEF2, TCOF1, PIGT, TRIT1, TUBGCP5, CBARP, PDIA5, NUDT6, TMPRSS5, GCC2, POT1, HLA-DMA, RGS14, ORC4, TNXB, RPS23, EPB41L1, AFG2B, HOXB3, PPARD, NGB, OTOF, PPP2CB, NPAS1,
NKX2-8, KLHL25, LXN, RRAD, LRP6, DSN1, DPY19L2P2, USP9X, RPS12, CCNE2, KCNK1, EPHA3, IL21, GPR6, PRKD1, KCNK3, EEF1A1, WTAP, BIRC7, MAP3K7, FKBP1A, SCARB1, SEMA3D, USP11, PSMC6,
CDKN2D, BECN1, CCL25, R3HCC1L, TMCO1, KIAA1661, TAF9B, CYSLTR1, GGA1, ZNF780B, HES2, PPEF2, ADRA1A, TEDC2, TUBG1, POLR1B, DNAJC24, SLC35E2A, BTN2A2, RPS10, MLLT10, SIM1, ELOA2, RASGRF1, H2AC18,
SCRN3, IL9R, PPP2R5B, SLIT3, NBPF10, QTGAL, ANKS1B, DSG2, HTR7, CSF2, GNL3LP1, CARS1, SLC18A2, HSBP1, ACSBG1, TTLL5, SCNN1B, GRTP1, KDM3B, ATP4A, STX7, GOLGA8H, ANKRD1, HACD2, ADAR,
IRX5, CEP192, RIGI, ZBTB33, ASIC3, SND1-IT1, NTHL1, CSN1S1, KANK3, RALGAPB, ERCC3, USP34, RBP4, SIRT3, MYO7B, GSS, TIMP4, PUM3, ERO1A, AGER, CHUK, ATG9A, TFDP1, DLL3, LCMT1,
CARMIL1, POLR3G, MRPL3, BEST1, RAPSN, PRR11, TDG, RBBP6, HUNK, BLVRA, KRT33B, ENOSF1, HOXA7, SSTR5, TXNL1, NBAS, SYPL1, TP53BP2, RSU1, FAM3A, IGFLR1, AKAP5, FSCN2, CCNL2, RPL7A,
TP73, WAPL, ZC3H7B, CPAP, OARD1, DYRK1A, ALOX5, NBEA, PRO2964, RPL39L, KLF8, SMG8, KIDINS220, LRRC42, MRPS12, RPS18, ZNF23, TAF4, RPS24, PHLDA3, RNASEH2A, ACTG1, ZNF440, RNASEH1, SCNN1D,
ASCC1, LOC100134713, SNRNP200, RASAL2, RDH11, EPB41L5, SLC15A1, ABCB8, PLA2G2D, RTF1, PHF21A, CYP7B1, HRAS, SLC35E2B, TRIP13, UQCR10, IL33R, ELOB, NPY5R, MATN4, RHAG, SLCO1C1, TADA2A, ANAPC13, CIZ1,
KPTN, HNRNPH2, CHMP7, HMGB1, IDI1, RCL1, CAPRIN2, FKBP14, SLC16A3, FGD2, NPR3, NOP14-AS1, SMC6, RABEP1, RPL19, MIEF1, MTCL2, HOXA10, SAFB, AVP, PIN1P1, MGC13053, HNRNPK, TLX2, ESRRB,
STK4, PORCN, CELSR1, OR2H1, SLC5A7, BTN3A2, FUBP1, CABP2, RPS3A, CRISPLD2, FARP2, ZNF205-AS1, UFL1, ELP6, NCK2, EFR3B, OR3A3, RPLP0, MRPS28, FUT7, UBXN8, COLEC12, CRYGC, CD5L, SP2

Down-regulated or lower (300):
AAK1, ABCC9, ACAT2, ACHE, ACRV1, ACSBG2, AGPAT3, AKAP6, AMH, ANKRD2, ANXA11, AP3D1, ARC, ARID5A, ARSD, ASIC1, ASPSCR1, ATP1A3, ATP7B, AVPR1A, AVPR2, B3GALT5, B9D2, BFSP1, BRAF,
C1QL1, CA6, CABYR, CACNG1, CADM3, CAMK2G, CAMTA1, CAPN10, CAPN9, CATSPERB, CCDC134, CCDC30, CCDC88C, CCHCR1, CCL1, CCNT1, CD300C, CDH7, CDK12, CDK6, CEP72, CETP, CFAP70, CHRNB3, CHRNE,
CILK1, CIT, CLN6, CNOT8, COL5A3, COPZ1, CPNE6, CPSF4, CR1, CRLF2, CRYAB, CSN2, CSNK2A2, CTCF, CTF1, CWH43, CYP3A43, DAB1, DCAF11, DDAH1, DGKG, DHRS1, DIABLO, DIAPH2-AS1, DNAAF5,
DNAH2, DNMT3L, DOK3, DUSP21, DYRK2, EGF, EMSY, EPS15L1, ERCC1, FAABTP, FANCG, FCN2, FEM1C, FES, FKBP15, FRMPD1, FUT9, FXYD6, G6PC1, G6PC2, GC, GCLM, GEMIN8, GHR, GLE1,
GMEB1, GNL2, GNRH2, GORASP2, GPATCH4, GPR22, GRAP, GRK4, GSG1, GSN-AS1, GTF2H3, H6PD, HAUS4, HCN4, HDAC4, HHEX, HLA-A, HOXD10, HRH1, HSPA1L, HSPB2, ICA1, ICE1, ICOSLG, IDUA,
IFNA4, IFT46, IKBKB, IL19, IL36R, IL9, INTS11, IRF3, ITGA1, KCNB1, KCNB2, KCNC4, KCND3, KCNQ1DN, KDM4A, KIAA0040, KIAA0319, KIAA1614, KIF4A, KITLG, KLK2, LIG1, LOC157562, LONRF3, LPCAT4,
LRAT, LSM14B, LYZL6, MAD1L1, MAG, MAGEB4, MAGEC3, MAIP1, MAP4K3, MC3R, MID2, MRPL2, MS4A5, MTERF1, MTMR1, MYH15, NAA15, NBN, NDE1, NDUFA9, NFKB2, NFRKB, NOL6, NPTX2, NRSN2,
NSD3, NXT2, OPN1SW, OPRL1, OR12D3, OR3A1, OSBP, PBXIP1, PDP1, PDS5B, PEX14, PGK2, PIK3C2G, PIK3R5, PLEKHA5, PNP, POU2F3, POU6F1, PP14571, PPP1R10, PPP1R12B, PPP1R37, PREX2, PSG11, PSMD4,
PTK7, PXMP4, PYCR3, RAB27A, RAB6A, RAD51, RARB, RBM48, RBM4B, RBMY2FP, RCC1L, RETREG1, RMDN3, RNASEH2B, RNF40, RPL13P5, RPL32, RRP8, RS1, RSPH14, RYR3, S100A5, SBF1, SDC2, SDHD,
SDK2, SEC31A, SERPINF2, SHARPIN, SHB, SIRT2, SLC12A9, SLC18A1, SLC1A2, SLC38A12, SLC44A1, SLC5A5, SLC66A2, SMCO4, SMG9, SMPD2, SNRNP35, SNTB2, SOCS3, SORT1, SOX13, SPIN2A, SPRY4, SRGAP3, SSX2IP,
ST8SIA2, STC2, STXBP6, SUOX, TAF5, TAF7, TAS2R13, TAS2R4, TBC1D10B, TCP10L3, TFCP2L1, THEM6, THPO, TNFRSF21, TNFRSF4, TNFSF12, TNK1, TNNI3, TOP3A, TRAF2, TRAIP, TRIB3, TRMT9B, TRPC7, TTLL4,
TTLL7, TXNRD2, UBE2D2, UBN1, UEVLD, UGGT2, UGT2A3, UGT2B15, USP2, VAC14, VPS28, WBP11, WEE1, WRNIP1, XAB2, XPNPEP3, YPEL1, ZBTB44, ZBTB6, ZNF180, ZNF3, ZNF35, ZNF446, ZNF473, ZNF710
